Organism: Homo sapiens
Source: Harmonizome dataset Tahoe Therapeutics Tahoe 100M Perturbation Atlas
Set type: drug perturbation
Association: gene-drug perturbation associations by differential expression of gene following drug perturbation
Measurement: gene expression by RNA-seq

Increased expression (100):
SOD2, EEF2, FN1, MYH9, HSP90AB1, SFTPA2, FTH1, PABPC1, SPARC, FNDC3B, HDAC9, UGCG, SPTBN1, SPAG9, FLNA, NAV2, SERPINE1, EEF1A1, SMAD3, VEGFA, HIVEP2, ARRDC3, LOC112694756, TRIO, LAMP2,
ERO1A, TNIP1, MSN, CD44, PLOD2, UBA6, TSC22D2, HELZ, ZNF292, APLP2, P4HA1, NEDD4L, ZMIZ1, GAPDH, USP9X, JMJD1C, TENT5A, ICAM1, ETS1, NPM1, DCBLD2, RPS4X, YBX1, ANXA2, MYOF,
PCBP2, CCNL1, SOX9, SHB, HUWE1, CADM1, TXNIP, ATXN1, OGA, WTAP, KYNU, NR3C1, RB1CC1, EDIL3, CENPF, OPTN, KMT2E, EIF4G2, TIPARP, PPARD, PFKFB3, FHIP1A, EXT1, APP, PPP1R15A,
ANLN, FXR1, SDC4, RUNX1, HNRNPA1, AHR, ITGB1, TOP2A, EPB41L2, VCAN, PRKDC, HSP90AA1, HIF1A, SNX9, EPS8, ELL2, EEF1G, MBNL1, MKI67, CRIM1, NFATC2, ATP2B1, GOLGA4, GLS2, NONO

Decreased expression (100):
- VIM (vimentin)
- TPT1 (tumor protein, translationally-controlled 1)
- IGFBP3 (insulin like growth factor binding protein 3)
- AKAP12 (A-kinase anchoring protein 12)
- ZMYND8 (zinc finger MYND-type containing 8)
- HSPA5 (heat shock protein family A (Hsp70) member 5)
- TMSB10 (thymosin beta 10)
- HLA-B (major histocompatibility complex, class I, B)
- PAPPA (pappalysin 1)
- GLIS3 (GLIS family zinc finger 3)
- RPL37A (ribosomal protein L37a)
- RAI14 (retinoic acid induced 14)
- HSP90B1 (heat shock protein 90 beta family member 1)
- IER3 (immediate early response 3)
- FTL (ferritin light chain)
- AGAP1 (ArfGAP with GTPase domain, ankyrin repeat and PH domain 1)
- CDH13 (cadherin 13)
- SLC38A1 (solute carrier family 38 member 1)
- IQCJ-SCHIP1 (IQCJ-SCHIP1 readthrough)
- KCNMA1 (potassium calcium-activated channel subfamily M alpha 1)
- TANC2 (tetratricopeptide repeat, ankyrin repeat and coiled-coil containing 2)
- NAMPT (nicotinamide phosphoribosyltransferase)
- RPL36A (ribosomal protein L36a)
- RPS12 (ribosomal protein S12)
- FRMD4A (FERM domain containing 4A)
- GRIN2A (glutamate ionotropic receptor NMDA type subunit 2A)
- IFI16 (interferon gamma inducible protein 16)
- RPS3 (ribosomal protein S3)
- TPM4 (tropomyosin 4)
- AFF3 (ALF transcription elongation factor 3)
- WSB1 (WD repeat and SOCS box containing 1)
- RPLP2 (ribosomal protein lateral stalk subunit P2)
- COL1A1 (collagen type I alpha 1 chain)
- RRBP1 (ribosome binding protein 1)
- HMGA2 (high mobility group AT-hook 2)
- RPS24 (ribosomal protein S24)
- EGFR (epidermal growth factor receptor)
- BTG1 (BTG anti-proliferation factor 1)
- FRMPD4 (FERM and PDZ domain containing 4)
- IFI6 (interferon alpha inducible protein 6)
- DIAPH2 (diaphanous related formin 2)
- RPL9 (ribosomal protein L9)
- CLMP (CXADR like cell adhesion molecule)
- RPS8 (ribosomal protein S8)
- UBE2E2 (ubiquitin conjugating enzyme E2 E2)
- RPS29 (ribosomal protein S29)
- IFITM3 (interferon induced transmembrane protein 3)
- RPL35A (ribosomal protein L35a)
- SCD (stearoyl-CoA desaturase)
- CAVIN1 (caveolae associated protein 1)
- RPL31 (ribosomal protein L31)
- PTMA (prothymosin alpha)
- ABCA1 (ATP binding cassette subfamily A member 1)
- ENO2 (enolase 2)
- BASP1 (brain abundant membrane attached signal protein 1)
- RPL38 (ribosomal protein L38)
- ARPC2 (actin related protein 2/3 complex subunit 2)
- RPS13 (ribosomal protein S13)
- MARCKS (myristoylated alanine rich protein kinase C substrate)
- ARL4C (ARF like GTPase 4C)
- RPL26 (ribosomal protein L26)
- SLC38A2 (solute carrier family 38 member 2)
- RPL37 (ribosomal protein L37)
- ERGIC1 (endoplasmic reticulum-golgi intermediate compartment 1)
- SAMD3 (sterile alpha motif domain containing 3)
- KPNB1 (karyopherin subunit beta 1)
- RPS27A (ribosomal protein S27a)
- P4HA2 (prolyl 4-hydroxylase subunit alpha 2)
- TMEM132D (transmembrane protein 132D)
- RABGEF1 (RAB guanine nucleotide exchange factor 1)
- SDK1 (sidekick cell adhesion molecule 1)
- GNAS (GNAS complex locus)
- TCEAL4 (transcription elongation factor A like 4)
- ARFGAP3 (ARF GTPase activating protein 3)
- RPL36 (ribosomal protein L36)
- ACTG1 (actin gamma 1)
- IMMP2L (inner mitochondrial membrane peptidase subunit 2)
- MAGI2 (membrane associated guanylate kinase, WW and PDZ domain containing 2)
- DNAAF9 (dynein axonemal assembly factor 9)
- SOX5 (SRY-box transcription factor 5)
- SOX4 (SRY-box transcription factor 4)
- RPS23 (ribosomal protein S23)
- RPS25 (ribosomal protein S25)
- ADAM12 (ADAM metallopeptidase domain 12)
- ZFHX3 (zinc finger homeobox 3)
- ATRX (ATRX chromatin remodeler)
- ARID1B (AT-rich interaction domain 1B)
- ISG15 (ISG15 ubiquitin like modifier)
- KRT19 (keratin 19)
- ZCCHC7 (zinc finger CCHC-type containing 7)
- BNC2 (basonuclin zinc finger protein 2)
- HM13 (histocompatibility minor 13)
- TFPI (tissue factor pathway inhibitor)
- CP (ceruloplasmin)
- SFRP1 (secreted frizzled related protein 1)
- INHBA (inhibin subunit beta A)
- MMP12 (matrix metallopeptidase 12)
- GREM1 (gremlin 1, DAN family BMP antagonist)
- DENND2A (DENN domain containing 2A)
- RPL34 (ribosomal protein L34)

Gene set: Oleic acid_SNU-423
Oleic acid perturbation in SNU-423 cell line (Tahoe Therapeutics)
